Gene set: TRA2B
Species: Homo sapiens
Database: Harmonizome dataset LINCS L1000 CMAP CRISPR Knockout Consensus Signatures
Description: transformer 2 beta homolog (Drosophila). This gene encodes a nuclear protein which functions as sequence-specific serine/arginine splicing factor which plays a role in mRNA processing, splicing patterns, and gene expression. Alternative splicing results in multiple transcript variants. [provided by RefSeq, Aug 2011] (NCBI Entrez Gene Database, 6434)
Link: https://ncbi.nlm.nih.gov/gene/6434
Set type: gene perturbation
Association: gene-gene associations by differential expression of gene A following perturbation of gene B
Measurement: gene expression by L1000 assay

Increased expression (250):
CHI3L1 RPS4Y1 EPHB2 NNMT PLA2G2A PUF60 CD40 CDCA4 WARS1 ASS1 EIF1AY NES ERLIN2 STEAP1 NTRK2 KIF20A PKIA JCHAIN ARMCX6 SERPINB9 SCUBE2 ARMCX2 AHNAK2 EXT1 RFC5
ICAM2 TAF15 GPX1 PDLIM4 CYB561 KRT15 STC2 KDM5D UGT2B17 OLFM4 SUB1 EFEMP1 H2BC5 MRPL19 TENM4 TNFRSF21 CXCL13 GARS1 RPA3 USP7 CAVIN3 CD69 NDN PRSS3 APLP2
ACTC1 NAV3 COA3 DDX42 HSPG2 PODXL SLC25A46 SLC26A2 PITX3 TTN KHDRBS3 ACKR3 SEMA3F DOK5 SPINK4 AIM2 ATP1A2 LEFTY1 L1TD1 SEH1L NAB1 GPA33 CEACAM7 ASH2L SORBS1
ENO2 MALL NMU GABRE HAS2 MXRA5 PSMD10 SLC2A5 TNC TCIM ABLIM3 ASNS GNA11 SIRT3 NRCAM CHCHD7 MCM5 SERPINB5 TCEA1 EFNB2 CNPY3 UNC13B SETBP1 CLCN4 SH3BGR
FZD7 MRPS16 DUOX2 S100B TIPRL MRPL20 CXCL2 CXCL10 LMNB1 MUC2 RBM8A HMGB1 MYOF PURA CCL20 NEFH FABP1 ARAP3 CXCL9 DPY19L1 MTCL1 NUCKS1 PCP4 AGTR1 ADGRL4
DCLK1 FEN1 TBX3 HMGB2 MMP12 EMP2 CD27 MZB1 LAMB3 TFF3 VAMP1 SPOCK1 ACO1 CLCA1 STMN2 EPN2 LRRC47 ATP10B LOX FLNC MAOA CSRP1 UFM1 CLGN ANOS1
CDHR1 DENND2D NPR3 WIPF1 RRS1 CTSB MRPS28 SIGLEC15 COQ8A PLXNA2 ALDH5A1 NR3C2 NPY1R TPM2 THBD MTARC1 LOXL2 BMP2 TRAK2 MID1 UBE2V2 CDC42 NAV2 GSPT2 RUFY3
PSRC1 CKS2 GALNT12 SCAF4 MYBPC1 NRIP1 MTHFD1 CDC20 TRAPPC3 LSM5 SSX2IP DAAM1 APEX1 ZNF185 RASIP1 SPRY2 GATA3 PRUNE2 PSMB9 RNASEH2A SCRG1 NRIP3 PITX2 UBR4 SLC4A4
GAP43 MLH1 PDLIM5 FGFR1 TCF7L2 VCAM1 GIMAP4 PRKDC ERP29 LUC7L3 ESM1 H1-0 GPM6B PCF11 CSTF2T ALG8 GLI3 RPA2 HP HIBCH PYCR1 GBP1 FKBP11 CDK5RAP3 ALOX5
ID1 IMPA2 MFAP2 DNAJC7 CXCL3 ARMCX1 G3BP1 NARS2 ATP8A1 MYB MYBL1 ATP2A2 SELL HNRNPA0 DYRK3 PCK2 DUSP2 CPA3 PAN2 MAP1B LIPG COL5A1 CX3CL1 FEZ2 PMP2

Decreased expression (250):
S100P, CEACAM6, EPCAM, CAST, S100A9, SCGB2A1, ALDH1A1, RASSF2, HOPX, MMP1, PERP, TNFSF10, HSPA1A, SLC39A8, UCHL1, TARBP1, XIC, CRISP3, GRB7, TSPAN1, SCGB1D2, ADAM10, HSPA2, PEG3, APOD,
ANXA1, CSTA, WT1, PDGFC, S100A7, QPCT, HOXB2, TGFA, SGK1, CALML5, MXRA7, SERPINA5, PCSK1N, ECM1, ELP1, RRAGD, LAPTM4B, MEIS1, COL15A1, SSBP2, TFPI2, SLC31A2, S100A8, VIM, CHGB,
PON3, C7, SERPINF1, RDX, SERINC1, QPRT, TM9SF3, MYRF, TXN, PGAP3, TCN1, SAT1, BEX4, TRAF3IP2, GUCY2C, TPD52L1, TGFB1, ZDHHC11, KRT18, TUBB6, BEX1, GREM1, COMT, MAP7, CPVL,
VLDLR, ZSCAN18, C5AR1, ERMP1, F5, PRSS8, IFIT1, SCGB2A2, PTPRK, GNLY, ASPN, S100A12, FDX1, MTF2, ZNF331, ST6GALNAC2, INAVA, ID2, RAB11FIP1, ZKSCAN1, TOX3, ANXA4, CST1, SNCA, CES1,
EVL, TBX2, CERS2, EPHX1, CLDN4, ARHGEF3, TUBB2B, TDRD12, TUFT1, KLK5, WLS, HSPA4L, CST4, TM4SF4, RUNX3, CADM1, GOLM1, BID, RAB9A, PTCH1, IFI6, CYFIP2, CITED2, CYP1B1, OAT,
STK26, CSRP2, ANK3, AGR2, GPR137B, PPP6C, RBM47, KYNU, ACTA2, BEX3, SINHCAF, LGALS1, MLLT11, TNFSF13, ENPP1, DIO2, COL10A1, SH3BGRL, CPT1A, IL1R1, SOAT1, PLBD1, SPINK2, NKX2-2, MVP,
ARNT2, TFRC, STXBP2, MYO5A, DCN, TCP1, THBS2, TUBB2A, KRT7, FRMD4B, AHR, SLC2A3, PLLP, PEG10, SPINT1, ZNF551, SLC5A6, REEP1, SFRP4, IQGAP2, OGDHL, LAMP3, HIP1, FGFR3, CD74,
DYNLT1, HOXB6, LY6E, IFNGR1, SLC3A1, PNMA8A, CTSH, FNBP1, CLCA2, ADAT1, REV3L, CTSC, DEFB1, SLC25A5, PRR4, VNN1, CRYM, DAPK1, STATH, PBX3, CFH, TMC5, ENAH, RGS16, SV2A,
COBL, TMEM45A, LAD1, OSBPL9, INPP4B, NPTN, DEGS1, G6PD, RGS19, SOX9, DLX2, DMXL2, KRT5, RAB38, RAB14, ATP2C1, ADAM8, LYPD3, AQP3, RAB8B, IPO13, OBSL1, ETV5, ZMIZ1, F13A1,
CAMP, HDDC2, CXCL14, NINJ1, DSP, COLEC11, GNA14, ATP6V1G1, TMOD3, AKAP8, PSCA, INSM1, HPSE, CD164, LITAF, CD14, GOLGA8A, SLC1A1, S100A11, E2F2, DPYSL2, ARRB2, PKM, GPSM3, ROBO1
